Organism: Homo sapiens
Source: Enrichr library LINCS L1000 Chem Pert
Set type: genes differentially expressed after treatment with a drug or compound
Resource: https://clue.io/

Up-regulated or higher (55):
- ADRB2 (adrenoceptor beta 2)
- AKAP12 (A-kinase anchoring protein 12)
- ALDH1A3 (aldehyde dehydrogenase 1 family member A3)
- ANXA10 (annexin A10)
- APOC1 (apolipoprotein C1)
- APOE (apolipoprotein E)
- ASPH (aspartate beta-hydroxylase)
- AXL (AXL receptor tyrosine kinase)
- BCHE (butyrylcholinesterase)
- CD52 (CD52 molecule)
- CLEC2B (C-type lectin domain family 2 member B)
- CSTA (cystatin A)
- CX3CR1 (C-X3-C motif chemokine receptor 1)
- CYBB (cytochrome b-245 beta chain)
- DKK3 (dickkopf Wnt signaling pathway inhibitor 3)
- ECM1 (extracellular matrix protein 1)
- EIF5A (eukaryotic translation initiation factor 5A)
- EMP1 (epithelial membrane protein 1)
- ERBB4 (erb-b2 receptor tyrosine kinase 4)
- FCGR1BP (Fc gamma receptor Ib, pseudogene)
- FGFR4 (fibroblast growth factor receptor 4)
- FHL1 (four and a half LIM domains 1)
- FOS (Fos proto-oncogene, AP-1 transcription factor subunit)
- FOSL1 (FOS like 1, AP-1 transcription factor subunit)
- FRY (FRY microtubule binding protein)
- GCLC (glutamate-cysteine ligase catalytic subunit)
- GNAI1 (G protein subunit alpha i1)
- GNG11 (G protein subunit gamma 11)
- GPM6A (glycoprotein M6A)
- HLA-C (major histocompatibility complex, class I, C)
- HLA-DPA1 (major histocompatibility complex, class II, DP alpha 1)
- HLA-F (major histocompatibility complex, class I, F)
- ID4 (inhibitor of DNA binding 4)
- IFRD2 (interferon related developmental regulator 2)
- LYZ (lysozyme)
- MCTP1 (multiple C2 and transmembrane domain containing 1)
- MOK (MOK protein kinase)
- MSN (moesin)
- MXRA7 (matrix remodeling associated 7)
- NR2F1 (nuclear receptor subfamily 2 group F member 1)
- NR4A2 (nuclear receptor subfamily 4 group A member 2)
- NRIP3 (nuclear receptor interacting protein 3)
- PRKACB (protein kinase cAMP-activated catalytic subunit beta)
- PSMB8 (proteasome 20S subunit beta 8)
- PSMB9 (proteasome 20S subunit beta 9)
- SERPINB2 (serpin family B member 2)
- SLC1A3 (solute carrier family 1 member 3)
- SLC39A8 (solute carrier family 39 member 8)
- SLC4A4 (solute carrier family 4 member 4)
- SPARC (secreted protein acidic and cysteine rich)
- SPRY2 (sprouty RTK signaling antagonist 2)
- TLR4 (toll like receptor 4)
- TSPAN7 (tetraspanin 7)
- TYROBP (transmembrane immune signaling adaptor TYROBP)
- ZEB2 (zinc finger E-box binding homeobox 2)

Down-regulated or lower (17):
ATP1B1, CYP1B1, DNAJB1, FGFR2, HAPLN1, HOXC6, INHBB, KLHL21, KRT23, LITAF, NET1, NPY1R, OXA1L, PCM1, PDGFA, TCN1, TFAP2C

Gene list: LJP006 MCF7 24H-alvocidib-0.12
